Organism: Homo sapiens
Source: Harmonizome dataset LINCS L1000 CMAP Signatures of Differentially Expressed Genes for Small Molecules
Set type: small molecule perturbation
Association: gene-small molecule associations by differential expression of gene following small molecule perturbation
Measurement: gene expression by L1000 assay

Increased expression (71):
- 1060P11.3
- ABCA5 (ATP binding cassette subfamily A member 5)
- ABCC3 (ATP binding cassette subfamily C member 3)
- ACKR1 (atypical chemokine receptor 1 (Duffy blood group))
- AGR2 (anterior gradient 2, protein disulphide isomerase family member)
- ANK3 (ankyrin 3)
- AQP1 (aquaporin 1 (Colton blood group))
- ARL4A (ARF like GTPase 4A)
- ATP9A (ATPase phospholipid transporting 9A)
- CCND2 (cyclin D2)
- CCNG2 (cyclin G2)
- CD55 (CD55 molecule (Cromer blood group))
- CD59 (CD59 molecule (CD59 blood group))
- CDH17 (cadherin 17)
- CDKN2A (cyclin dependent kinase inhibitor 2A)
- CEACAM6 (CEA cell adhesion molecule 6)
- CYP1B1 (cytochrome P450 family 1 subfamily B member 1)
- DHCR7 (7-dehydrocholesterol reductase)
- DSP (desmoplakin)
- DUSP4 (dual specificity phosphatase 4)
- DUSP6 (dual specificity phosphatase 6)
- EFNB2 (ephrin B2)
- ERBB3 (erb-b2 receptor tyrosine kinase 3)
- ETV1 (ETS variant transcription factor 1)
- F5 (coagulation factor V)
- FGG (fibrinogen gamma chain)
- FXYD3 (FXYD domain containing ion transport regulator 3)
- G0S2 (G0/G1 switch 2)
- GBP2 (guanylate binding protein 2)
- GCNT3 (glucosaminyl (N-acetyl) transferase 3, mucin type)
- H1-2 (H1.2 linker histone, cluster member)
- H2AC6 (H2A clustered histone 6)
- H2BC12 (H2B clustered histone 12)
- H2BC21 (H2B clustered histone 21)
- H2BC5 (H2B clustered histone 5)
- HLA-DQA1 (major histocompatibility complex, class II, DQ alpha 1)
- ITGB4 (integrin subunit beta 4)
- KRT18 (keratin 18)
- KRT19 (keratin 19)
- LDLR (low density lipoprotein receptor)
- LGALS3 (galectin 3)
- LXN (latexin)
- MYO6 (myosin VI)
- NDRG1 (N-myc downstream regulated 1)
- NELL2 (neural EGFL like 2)
- NTS (neurotensin)
- PCDH9 (protocadherin 9)
- PHLDA1 (pleckstrin homology like domain family A member 1)
- PIK3C2B (phosphatidylinositol-4-phosphate 3-kinase catalytic subunit type 2 beta)
- PRSS2 (serine protease 2)
- RARRES1 (retinoic acid receptor responder 1)
- RGS2 (regulator of G protein signaling 2)
- S100P (S100 calcium binding protein P)
- SCGB2A2 (secretoglobin family 2A member 2)
- SFRP1 (secreted frizzled related protein 1)
- SLC2A10 (solute carrier family 2 member 10)
- SLC6A14 (solute carrier family 6 member 14)
- SMPDL3A (sphingomyelin phosphodiesterase acid like 3A)
- SNX13 (sorting nexin 13)
- SOX4 (SRY-box transcription factor 4)
- SPDEF (SAM pointed domain containing ETS transcription factor)
- STK26 (serine/threonine kinase 26)
- TCN1 (transcobalamin 1)
- TFF1 (trefoil factor 1)
- TFPI (tissue factor pathway inhibitor)
- TIMP1 (TIMP metallopeptidase inhibitor 1)
- TM4SF1 (transmembrane 4 L six family member 1)
- TNFRSF21 (TNF receptor superfamily member 21)
- TPD52L1 (TPD52 like 1)
- TSPAN13 (tetraspanin 13)
- TSPAN8 (tetraspanin 8)

Decreased expression (22):
- STK10 (serine/threonine kinase 10)
- POPDC3 (popeye domain cAMP effector 3)
- BEX3 (brain expressed X-linked 3)
- CIT (citron rho-interacting serine/threonine kinase)
- MYBPC1 (myosin binding protein C1)
- CORO1A (coronin 1A)
- RAD51AP1 (RAD51 associated protein 1)
- GOLM1 (golgi membrane protein 1)
- SLC26A2 (solute carrier family 26 member 2)
- AXL (AXL receptor tyrosine kinase)
- GNA15 (G protein subunit alpha 15)
- TXNDC9 (thioredoxin domain containing 9)
- SORBS2 (sorbin and SH3 domain containing 2)
- CYB5A (cytochrome b5 type A)
- SNN (stannin)
- NCAPG2 (non-SMC condensin II complex subunit G2)
- RAD23B (RAD23 nucleotide excision repair protein B)
- MN1 (MN1 proto-oncogene, transcriptional regulator)
- NPTX2 (neuronal pentraxin 2)
- HBB (hemoglobin subunit beta)
- IGFBP3 (insulin like growth factor binding protein 3)
- IL13RA2 (interleukin 13 receptor subunit alpha 2)

Gene list: BRD-K50140147_NVP-TAE684_PC3_24_h_3.33_um
